Organism: Homo sapiens
Source: Harmonizome dataset Tahoe Therapeutics Tahoe 100M Perturbation Atlas
Set type: drug perturbation
Association: gene-drug perturbation associations by differential expression of gene following drug perturbation
Measurement: gene expression by RNA-seq

Increased expression (100):
MT2A, PM20D1, AKAP12, PDE4D, PITPNC1, NNMT, MT1X, PLEC, EEF2, UTRN, FGA, SHANK2, UBASH3B, MYH9, EFNA5, DYNC1H1, ANKRD11, FUS, TRIO, KYNU, AKAP13, THSD4, SMOC1, FLNA, TBC1D8,
CDH4, ANGPTL4, AHNAK, FGD4, PTPRJ, AGAP1, HIVEP2, SRGN, GALNT2, DOCK5, HNRNPA1, CTBP2, APP, PDE10A, POLR2A, MACF1, CUX1, PTPRG, IGF1R, ASAP1, SYNE2, HGS, CSGALNACT1, COPA, RPTOR,
FAM135A, MAML3, NEBL, WAC, PRRC2A, POU5F1, GCLC, STAT3, TOP1, MAD1L1, PHF20, USP36, RERE, NTN4, ZSWIM6, ARID1A, UBAP2L, HDAC4, ATF6, PTPRF, PPP6R3, NPAS2, CEP250, MAP4K4, ZFHX3,
AGO2, NFAT5, CNOT1, INTS6, RNF213, CCL5, AHNAK2, EGFR, NUMA1, CRIM1, FOXO3, CSNK1A1, KDM4B, MYO1E, HLA-B, ZMYND8, ATP1A4, MTHFD1L, CYTH1, KLF6, RPL23, PER1, DCTN1, MED15, FAT1

Decreased expression (100):
GAPDH, VIM, HSP90AA1, ROBO2, TM4SF1, FTL, ERO1A, TFPI2, TXNRD1, POTEF, IER3, ITGB1, RTN4, S100A6, CXCL8, COXFA4L3, TOP2A, HSP90AB1, EIF1, PFN1, TMSB10, NPM1, RPS2, KTN1, DOCK4,
ASPH, RPL19, PLOD2, PPP3CA, SLC38A1, NQO1, RPS6, PTMA, NAV3, HMGA1, IL6, STC1, NR4A2, RBM25, SLC2A3, ETS1, NCEH1, SEMA3C, PRDX1, ATP5F1B, BNIP3L, GPRC5A, IGFBP3, TPM4, RPL7,
PKM, PFDN2, S100A11, EDIL3, BCLAF1, ACTR2, RPS25, KIF5B, NUCKS1, DENND4A, PHLDA1, ITGA2, MAP1B, FTH1, CDCP1, PSMA7, CENPF, CALM2, MIS18BP1, RPLP1, SERF2, PABPC1, MAP1LC3B, YWHAZ, SPAG9,
RPS12, LGALS1, ACTR3, SERPINE2, KMT2E, RPS16, GRAMD1B, SEMA3A, GOLGA4, CLTC, LDHB, AREG, USP3, PNISR, MAP4K5, PDLIM5, DEK, UPP1, FGD6, RPL4, LYPLA1, ZNF292, CAPZA1, VMP1, KHDRBS1

Gene list: Triamcinolone_NCI-H2030
Triamcinolone perturbation in NCI-H2030 cell line (Tahoe Therapeutics)
